CRCGN017_MCF10A.TP53.M_24H:L03
Homo sapiens, Harmonizome dataset Carcinogenome Chemical Perturbation Carcinogenicity Signatures

o-nitrotoluene 11.2 um perturbation at 24 h in MCF10A.TP53.M (Carcinogenome)

Set type: small molecule perturbation
Association: gene-small molecule perturbation associations by differential expression of gene following small molecule perturbation
Measurement: gene expression by L1000 assay

Increased expression (16):
- AGL (amylo-alpha-1,6-glucosidase and 4-alpha-glucanotransferase)
- APBB2 (amyloid beta precursor protein binding family B member 2)
- ST6GALNAC2 (ST6 N-acetylgalactosaminide alpha-2,6-sialyltransferase 2)
- HBB (hemoglobin subunit beta)
- EPN2 (epsin 2)
- HYOU1 (hypoxia up-regulated 1)
- MMP1 (matrix metallopeptidase 1)
- GSTZ1 (glutathione S-transferase zeta 1)
- VPS28 (VPS28 subunit of ESCRT-I)
- HBA1 (hemoglobin subunit alpha 1)
- IFIT3 (interferon induced protein with tetratricopeptide repeats 3)
- MMP10 (matrix metallopeptidase 10)
- TNFSF10 (TNF superfamily member 10)
- MMP7 (matrix metallopeptidase 7)
- ZNF638 (zinc finger protein 638)
- PHACTR4 (phosphatase and actin regulator 4)

Decreased expression (13):
GOLT1B, ITGAE, COTL1, CTNND1, XPNPEP1, TMX2, P2RX5, EIF5, NETO2, CNIH3, TIMM10, RECQL, BAD
